Gene set: Diethylstilbestrol-2.8 mg/kg in Corn Oil-Rat-Bone marrow-1d
Species: Rattus norvegicus
Database: Enrichr library DrugMatrix
Set type: genes differentially expressed in rat or human cells and tissues after a compound
Resource: https://ntp.niehs.nih.gov/drugmatrix/

Up-regulated or higher (314):
Id3 Stat2 Rai14 Pik3cd Rpl10a Serp1 Odc1 Vcam1 Alox15 Mob1a Cndp1 Cope Dpf1 Msrb1 Bsg Fbxl5 Papss1 Lilrb4 Tmem134 Pgls Bsdc1 Hemgn H1f0 Eif4e2 Hp
Wbp2 Kmt2b Copz1 Dhrs1 Col5a1 Taldo1 Srsf5 Eef1e1 Rmnd5a Ctsz Nptxr Ctss Acp5 Lrg1 Atp1b3 Col10a1 Plod2 Cox7a2l Il16 Slc7a9 Rhog Supt16h Asic3 Ppp2r1b Atp1a3
Or7a38e Hnrnpf Gda Cyb5a Canx Cpne3 Dnpep Mxd3 Ppp1r18 Rgs19 Psmb10 Rhoc Fcf1 Tspan8 Exoc3l4 Slc6a18 Cma1 Slc14a1 Mpp1 Coro1b Cd36 Hmox1 Comp Scn4a Dapk1
Sparc Mrpl10 Deaf1 Prph Pkd2 Rabl6 Pcsk7 Rnf10 Selenop Pklr Nedd4 Mkrn1 Rgr Apeh Arf5 Tubb5 Pmvk Creg1 Ubqln1 Fcna Phospho1 Scoc Cnpy3 Tnfsf12 C1qa
Alpk3 Maf1 Csde1 Bnip3l Hcfc1r1 Arhgdib Tubb4b Ube2r2 Tpt1 Stmp1 Gapvd1 Psmb7 Serpina3m Glmp Trak2 Lsp1 Cdr2 Dhrs11 Smox Cdc25b Fcnb Rfwd3 Rrp7a Ptgis Mbd3
Dennd4b Ubqln4 Khk Ctbp1 Brd2 Prf1 Rab11b Slc7a7 Farsb Idh3g Gar1 Pgghg Kansl2 C5ar1 Ctdsp1 Cnot8 Ptpa Hdgfl2 Zmat2 Tnf Septin1 Isca1 Hapln1 Dohh Mbtps1
Lrba Smim14 Mt3 Adgre5 Gadd45a Mmp9 Cd63 Map2k5 Pcyt1a Hck Apoa1 Cd48 Ostf1 Alas2 Smco4 Tmem41a Alox5ap Rraga Selenbp1 Setd1a Puf60 Dusp2 Coa5 Slc4a1 Mrps5
Polr2c Usp3 Gss Prelid1 Ucp2 Rnf5 Hspa8 Psmb3 Capn15 Sf3b2 Slc48a1 Fech Ypel3 Lamtor1 Pcsk6 Abtb1 Vps51 Atosb Katnbl1 Usp2 Sars1 Morc3 Ibsp Psmd13 Pip4k2a
Msmo1 Plac8 Col1a1 Atp5mc2 Ctsd Smad5 Sft2d1 Spp1 Isca2 Gpnmb Erp29 Banf1 Atp5pb Tp53 Ppp1cc Pfkl Ppm1a Tnc Gsta2 Acyp1 Map3k12 Kansl1l Cotl1 Snrpa Srm
Hacd2 Cd320 Asns Tle5 Pycard Cd53 Grn Bcas2 Arl5c Clybl Rhoa Ttn Akt2 Adam10 RGD1563521 Padi3 Limd2 RT1-Da Npm1 Ndufb8 Rpl12 Gpsm3 Orm1 Eif3g Rcn3
Ccng1 Zranb3 Trim28 Syk Trappc1 Rsad2 Urah Txnip Tyrobp Bri3 Kmt5c Myo1g Ddx27 Tgfbr1 Gtf3c1 Vps29 Rapsn Med25 Vps36 Tfdp1 Itgb2 Pcna Anapc15 Col9a2 Hipk1
Gpc1 Cmtm7 Bmp1 S100a9 Lbr Sdhb Tpsb2 Cavin3 Pcolce Tmem256 Mgat3 Tmem14c Hal Slpi Rps17 Sert1 Atp5f1d Cpt1a Kcna2 Mov10 Samm50 Snx3 Gpx3 Cnn2 Fam89b
ARD1 Ptp4a3 Stx1b Thpol1 Bloc1s2 RGD1561181 Emc6 Rpl39 Pdcd6ip Pgap6 Cxhxorf38 Tprg1l Npc2 Atp6v1c1

Down-regulated or lower (286):
Ubl3, Auh, LOC366772, Uba2, Atp2b1, Cfl1, Hmbs, Akap17a, Pecr, Atp5mf, Mmp14, Myh9, Ndufa3, Uhrf2, Fem1b, Rab27a, Dstn, Psmc2, Arrb2, Septin5, Son, Chchd3, Rbpms2, Eri1, Ybx3,
Usp33, Pmpca, Fgf9, Hnrnpm, Ptcd3, Cdh1, Tardbp, Rbbp7, Sub1, Tagln2, Diaph1, Lcp2, Tbce, Mthfd2, Rbbp6, Anxa1, Bcap31, B3GNT1, Cdca4, Rps20, Mier1, Copb2, Rpia, Stk10, Vwf,
Igfbp5, Rere, Ankrd13c, Ndufa5, Nop58, Rpsa, Ip6k1, Pld2, Zc3h15-ps3, Ptpn11, Ndufv2, Rsrc2, Cdv3l1, Cr1l, Kdelr2, Atp5f1a, Ifngr1, Trappc13, Dync1i2, Jchain, Bst1, Uqcrh, Mxd4, Irak1, Dut,
Ilk, Fam111a, Atp6ap2, Nup210, Ltap1, Rps19, Ldha, Nfe2, Rpl10, Serbp1, Nup107, Fbxw5, Ddx54, Lig1, Dusp7, Flna, Rnf130, Cdc45, Serf2, Dhx38, Rps10, Itpa, Atp5mc1, Arl6ip5, Nfe2l2,
Lsm5, Tacr1, Tmcc2, Ceacam1, Cltc, Cox5a, HIAT1, F5, Pdia3, Rnaset2, Clta, Pcbp1, Atg12, Tuba1b, Cdk1, Sptbn1, Rmi1, Prdx2, Cxcl12, Rpl6, Dot1l, Vdac3, Adsl, Snrpb, Hprt1,
Ca2, Spcs3, Sec11a, Tmem50a, Eif5b-ps1, Topbp1, Cenpt, Dnajc9, Hmgn1, Gbe1, Lcn2, Xpo7, Tmed9, Rpl23, Usp14, Snrpel1, Kcnn4, Brox, Tacc3, Hmga2, Vim, Cbln2, C1qbp, Mag, Hspa5,
Ewsr1, Memo1, Fancd2, Gp5, Zfand6, Rbm8a, Nek9, Stt3b, Hnrnpu, Anp32e, Ncapd2, Tfrc, Pts, Dnmt1, Rps8, Coxfa4l3, Fgl2, Hnrnpk, Ap1s2, Hspe1, Gmfg, Eif5, Mki67, Luc7l2, Hmgb2,
Macroh2a1, Stmn1, Spop, Rps3a, Ctla2a, Rbis, Cxxc5, Kmt5a, Glul, Snw1, Tgoln2, Tln1, Nin, Sod1, Arhgap11a, Swi5, Npy, C1h9orf40, Txn1, Haus4, Popdc2, Klc1, Lyl1, Sod2, Nptn,
Snrnp27, Rbm10, Syvn1, Pdlim1, Lgals3, Calm2, Cdc50a, Wdr13, Med24, Derl1, Hmgb1, Ldhal1, Rbm39, Incenp, Pacc1, Ssx2ip, Rasa3, Cavin2, Wdr1, S100a4, Cep85, Bpgm, Fhl1, Cnot10, Churc1,
Fth1, Rfc1, Ankrd10, Snx5, Racgap1, Urod, Xpo1, Ywhah, Use1, Selenoh, Rpl35a, Lcp1, Gripap1, H2ax, Rack1, Rps11, Abcb6, Nme2, LOC690109, Sdcbp, Cdkn2c, Tmed7, Hopx, Selenof, Mgst1,
Arl8b, Casp2, Rac1, Ypel4, Rpl32, Rps7-ps20, Slc30a9, Mta2, Usp32, Rps15, Cic, Ncbp1, Clk3, Rps6, Ube2j2, Atp5mc3, Atp5f1c, Tcp1, Top1, Lig4, Rrm1, Kel, Srgn, Tollip, Psmb4,
Ran, Cd44, Tsc22d4, Cfap20, Ddx39a, Sfpq, Pon2, Cln6, Os9, Hypk, Cd74
